AURKB.MAP2K1 CPC014 VCAP 24H:BRD-K77286328-001-02-9:10
Homo sapiens, KEA3, L1000FWD kinase drug targets library

Content: genes that change under drugs that target the kinase (L1000)

Genes (456):
RELB, HLA-DQB1, OLR1, POSTN, RHOQ, HMGB3, BAMBI, TCF4, KRT23, AGR2, TF, PDGFRL, LYN, ZNF91, HPGD, LGMN, GAL, MCOLN1, AMOTL2, IGKC, LGALS8, CCN1, CNBP, LSM5, LY6E,
RIOK3, RNASET2, PTGER3, CHIC2, CCL2, XIST, TPD52L1, PACSIN3, KDELR3, IGL, KRT14, KCNN2, SYK, TRDV3, HMG20B, GUSBP11, HNRNPDL, ABCC4, SF1, ADAM9, ANXA10, AARS1, CTTN, FAP, CEP55,
STX7, POU2AF1, AKR1A1, CD164, CDK2AP2, TNFAIP8, GALC, SKP2, ZHX2, MT1X, CIT, RAB3GAP2, TOR1A, SFRP4, FLG, KRT16, DACH1, CLDN7, ECT2, PLK1, CDKN2C, TGFB2, MXRA7, CAVIN1, NFATC3,
IFITM1, VLDLR, ATP2A3, NR3C1, MT1F, LDLR, COL15A1, SLC2A1, KRT19, COL1A2, RNASE6, KRT17, PLAAT4, GRN, FHL1, BEX4, GALNT6, INPP5A, HOXB7, GREM1, ITGBL1, RAD9A, PLOD2, BASP1, TRD,
UCHL1, CYP51A1, CLDN3, IGFBP3, NUTF2, ABCC3, GPX2, CALM1, C5AR1, MT1H, RIOX2, KRT6A, TMEM45A, CRABP2, RUNX1, CBR3, BIRC5, LSS, PBK, AMACR, SLC38A6, ID4, PPP2R2A, PAFAH1B3, PPP1CA,
RBPMS, GCA, IGFBP7, FOXO4, PCLAF, EFEMP1, CBS, GALNT12, ZNF217, MT2A, ENC1, KRAS, SYT1, PITPNC1, EIF4EBP1, H2AC25, SLC16A7, CYB5R2, ANKRD10, ZMYM2, CXCL12, COL2A1, DNASE1L3, TIPRL, MPP1,
MICALL1, TGFBR2, HLA-G, CYLD, HMGA1, ADM, SOX9, NUP62, RACGAP1, PEG3, BCL3, LSM7, IFI27, CCR1, SLC30A1, MSLN, CALML5, DHCR7, ASCL1, MLEC, CPS1, PLAAT3, GGT5, KCNS3, HEPH,
THBS2, FLRT3, FNTA, SORL1, BRINP3, HNRNPL, CCNB2, TENM1, AMD1, PLXNC1, SNAI2, TNFSF4, HLA-DQA1, ST14, CSRP2, SHOX2, NES, PTGDS, PDE4DIP, ARL4A, SCAND1, CDK19, GAS1, CEBPD, CTSW,
TLCD3A, CD9, SQLE, MECOM, PLAC8, MT1HL1, HCLS1, ENPP2, DAB2, HLA-F, CFD, PLIN2, NEU1, KRT81, CLU, TPP1, THBD, CXCL8, CCND2, FOXO1, SC5D, FUT8, RPL38, ALCAM, HMGCS1,
P3H2, IGFBP4, CX3CL1, MME, PLSCR3, PUF60, FABP5, MSRB1, MDFIC, SPON1, ADORA2B, MUC16, ARRB2, ID3, OASL, JMJD6, KDM5B, EPCAM, MEIS1, MAP7, COCH, LRRFIP1, MELK, GADD45B, NT5E,
SCUBE2, CTBP2, DSP, CHI3L1, TMT1A, QPCT, FZD2, MMP9, FADS1, LORICRIN, SERPINE2, NUCB1, UBE4A, RBM34, IDI1, FABP7, CAB39, PIEZO1, NYNRIN, BIRC3, PKM, KRT10, PTPRD, IGHM, OLFM4,
PNP, LTF, CDSN, EMX2, MFAP5, FKBP11, CAP2, S100A8, UBE3B, YTHDC1, CD44, IGLL3P, IGKV1-5, PRRC2C, MFAP4, EREG, CCL19, FADS2, MT1G, RECQL, ARPC1B, IL13RA2, SYNGR2, NVL, TRIP6,
EIF5A, HMOX1, PDLIM3, RBMS1, PLS3, MINPP1, CAMKK2, MGAT4A, PTP4A1, ID1, KRT15, PCK1, EPHA2, TK1, PLCB1, LAT2, HOPX, STOM, RCHY1, MID1IP1, RRM2, DUSP2, FN1, H2BC12, INHBA,
EGFR, FBLN1, CSF2RB, TUBA1A, SLC2A5, PMM2, ADAMTS1, NT5DC2, ATP2B4, NMU, RAE1, ANKMY2, ST6GALNAC5, EBP, EID1, INHBB, SPTSSA, CCN2, CEACAM6, KRT1, CAV1, ARFGEF2, RRAS2, CD47, ABHD11,
PCNA, SLC39A8, PDZK1, BID, DUSP4, SOX4, PHGDH, SLC3A1, MSMO1, MT1E, EGR1, S100A10, EPB41L4B, PIM1, VGLL4, DNTT, ARHGAP29, CA12, RND3, FOLR1, AZGP1, SLA, TSPAN4, MBD4, RTN1,
TES, RAD1, PCCB, PRNP, MPPED2, MTMR11, ESR1, JCHAIN, GSTM3, CA2, ELP1, S100A9, TBX3, STMN1, SCYL3, HES1, EDNRA, SCD, SCO2, TRIM16, CCNB1IP1, KLF4, PTGES, FAM162A, JUND,
GALNT2, FABP6, FLRT2, HERPUD1, NEUROD1, DUSP1, CAV2, H2BC12L, UGDH, CUX1, WFDC2, WDR26, KRT5, LRRN3, TUBB, NID1, ALDOC, CYP1A1, PCSK1, RPF1, FDFT1, DLX2, MN1, HLA-B, PDLIM5,
TM4SF1, SCGB2A1, TXNRD1, GSTZ1, SLC37A4, ZIC1, CNN3, INSIG1, ADAM12, CEACAM5, AP2M1, MREG, SEPHS2, CHMP4A, ZEB1, NET1, ANXA11, BHLHE41, TIPARP, EGFL6, MICB, PDGFC, H2BC8, LXN, RPS6KA1,
POLR2L, G6PD, SLC1A3, AKR1B10, IGLV2-23, LGALS1
